Organism: Homo sapiens
Source: Harmonizome dataset CM4AI KOLF21J CRISPRi Gene Perturbation Atlas
Set type: gene perturbation
Association: gene-gene perturbation associations by differential expression of gene A following perturbation of gene B
Measurement: gene expression by RNA-seq

Increased expression (257):
IZUMO1, IL22RA1, SPINK4, SLC16A11, CABP4, PGAM4, MAGEA6, CD163, HES3, SSTR1, ABHD16B, PNMA5, SLC46A3, LIPH, OR2A1, CES1, MS4A6E, TMPRSS11D, HLF, FAM90A26, LY86, SLC5A8, CDH5, WDR87, SLC26A1,
MRPL53, CCL5, MEIKIN, ADAT3, FOXJ1, HBZ, BMP3, CPLX4, SPX, AIPL1, RNF39, NMUR2, SPAG8, TTLL8, KCNE1, AADACL3, PTH2, PAX6, SCNN1G, TNFSF10, GPR26, TAL2, RAPSN, TPSD1, MS4A15,
TMEM217, CYP4A22, LIPF, OR9H1, MINDY4B, DNAAF6, CCNP, H2BC3, SPACDR, NSG2, GMCL2, GBP1, ZNF727, OR10H1, EIF4H, AKAIN1, OR52P1, SPMIP9, TEKTL1, ZC3H11C, EPCIP, TNS1-AS1, CIMAP1C, CIMIP3, SPAAR,
GREP1, C20orf204, H4C14, SMLR1, TFF2, S100G, CCR4, PIWIL1, OR2L2, AWAT2, CACNA1S, CXCL14, TMCO2, LIX1, WNT11, ITK, GLIPR1L2, SBSN, PAPOLB, WNT16, OR51M1, IMPG2, ARL14EPL, SYT15, PRG3,
PCDHGC4, HAL, VCX3B, PGA5, IRF4, ARR3, SHOX, CGB7, ALOX5AP, C22orf42, MUCL1, VWA3B, MC5R, NUTM2D, ADGRF4, PIK3C2G, BCO1, GH1, PCDHA13, SVOP, TRPM5, TRIM29, APOC4, AQP7, BTNL8,
OR10R2, CTLA4, ARHGAP20, IL17REL, PCP2, GOLGA6C, ADAM7, CABP7, TBPL2, SMYD1, HAVCR1, HSPA1L, TRIM55, HLA-DQA1, MESP1, FGF6, CLEC1B, MYOZ2, MYO19, ZNF648, GSC2, CAPSL, NLRP1, FAIM2, KLHDC1,
DKK1, NPC1L1, CCDC70, ANKRD30B, ITGAL, CCDC87, RGS4, PKHD1L1, FCRLB, FOXP3, PIP, ANKRD2, CD86, ITGB3, B4GALNT1, TGM4, DLX3, TGM7, INSM1, MAGED4B, S100PBP, ZBTB17, OTX1, PEX12, SLC1A5,
RAI14, PRR7, CPXM2, KMT2C, SLC16A4, ZNF490, CD177, SLC9D1, RAB9B, CCDC61, CERS4, EXOSC1, CD276, CACNB2, DCUN1D2, NXN, NKTR, ZNF778, TBC1D25, OMD, ABCB11, PAOX, C10orf95, POLH, COX17,
ATAD2, GALT, BMP2K, ZNF334, TDRD3, LMNTD2, MYL5, TENT5C, MINAR1, DENND2D, FAM167B, PPP6R2, TSFM, PIK3R3, WFDC3, CALM1, PBX2, OTOF, SLCO4A1, PABPC5, LATS2, CNTFR, SLC6A1, STAU1, CTSF,
CACNG2, SPTBN1, ABCF3, GPR19, SPOCK1, TEX264, ANXA11, MKRN2, LPCAT1, ETS1, MRFAP1L1, RTN2, MRPL21, PDE4D, POLR2G, PDGFB, OSGEP, SLC7A6, ERC1, TEAD1, ZNF559, RGS7, PSPC1, FANCC, NOL10,
BAP1, PHF7, MAIP1, IL18BP, TNPO3, PRKDC, MAD2L2

Decreased expression (113):
- SLC22A13 (solute carrier family 22 member 13)
- CATSPER3 (cation channel sperm associated 3)
- SCN2A (sodium voltage-gated channel alpha subunit 2)
- IL6 (interleukin 6)
- CACNG3 (calcium voltage-gated channel auxiliary subunit gamma 3)
- TFEB (transcription factor EB)
- PADI4 (peptidyl arginine deiminase 4)
- LRRC39 (leucine rich repeat containing 39)
- SLC8A3 (solute carrier family 8 member A3)
- CFAP45 (cilia and flagella associated protein 45)
- SPAG4 (sperm associated antigen 4)
- SAMD15 (sterile alpha motif domain containing 15)
- GLYCTK (glycerate kinase)
- RASIP1 (Ras interacting protein 1)
- CX3CL1 (C-X3-C motif chemokine ligand 1)
- CYP2A13 (cytochrome P450 family 2 subfamily A member 13)
- EFNA1 (ephrin A1)
- DNAI2 (dynein axonemal intermediate chain 2)
- CLDN5 (claudin 5)
- OXCT2 (3-oxoacid CoA-transferase 2)
- USP13 (ubiquitin specific peptidase 13)
- H4C12 (H4 clustered histone 12)
- VCX (variable charge X-linked)
- CHRNA10 (cholinergic receptor nicotinic alpha 10 subunit)
- CFAP53 (cilia and flagella associated protein 53)
- SCGB1A1 (secretoglobin family 1A member 1)
- PLA2G2A (phospholipase A2 group IIA)
- ILDR1 (immunoglobulin like domain containing receptor 1)
- RELT (RELT TNF receptor)
- SMIM36 (small integral membrane protein 36)
- HCLS1 (hematopoietic cell-specific Lyn substrate 1)
- RANBP3L (RAN binding protein 3 like)
- DEPP1 (DEPP autophagy regulator 1)
- IRGM (immunity related GTPase M)
- ADAM11 (ADAM metallopeptidase domain 11)
- EPOP (elongin BC and polycomb repressive complex 2 associated protein)
- AKR7A3 (aldo-keto reductase family 7 member A3)
- IRX3 (iroquois homeobox 3)
- KISS1 (KiSS-1 metastasis suppressor)
- EPHA10 (EPH receptor A10)
- OR56A1 (olfactory receptor family 56 subfamily A member 1)
- PABPC1L2A (poly(A) binding protein cytoplasmic 1 like 2A)
- DUSP29 (dual specificity phosphatase 29)
- EIF2B1 (eukaryotic translation initiation factor 2B subunit alpha)
- GAB3 (GRB2 associated binding protein 3)
- MMP21 (matrix metallopeptidase 21)
- ALS2CL (ALS2 C-terminal like)
- TTLL11 (tubulin tyrosine ligase like 11)
- HAX1 (HCLS1 associated protein X-1)
- ADGRF3 (adhesion G protein-coupled receptor F3)
- FAM163B (family with sequence similarity 163 member B)
- PRR11 (proline rich 11)
- ZBTB41 (zinc finger and BTB domain containing 41)
- LRP1B (LDL receptor related protein 1B)
- TMEM145 (transmembrane protein 145)
- SLC33A1 (solute carrier family 33 member 1)
- QARS1 (glutaminyl-tRNA synthetase 1)
- ADCY8 (adenylate cyclase 8)
- NAPEPLD (N-acyl phosphatidylethanolamine phospholipase D)
- DHX40 (DEAH-box helicase 40)
- NDUFS6 (NADH:ubiquinone oxidoreductase subunit S6)
- PPP1CB (protein phosphatase 1 catalytic subunit beta)
- SLC35E4 (solute carrier family 35 member E4)
- GTF2E1 (general transcription factor IIE subunit 1)
- GPD2 (glycerol-3-phosphate dehydrogenase 2)
- UBE2M (ubiquitin conjugating enzyme E2 M)
- ZNF442 (zinc finger protein 442)
- MAP1LC3A (microtubule associated protein 1 light chain 3 alpha)
- LACC1 (laccase domain multifunctional purine nucleosidase 1)
- HERC4 (HECT and RLD domain containing E3 ubiquitin protein ligase 4)
- RDX (radixin)
- PKP3 (plakophilin 3)
- TESK1 (testis associated actin remodelling kinase 1)
- PCDH9 (protocadherin 9)
- MMRN2 (multimerin 2)
- DUSP15 (dual specificity phosphatase 15)
- CDH3 (cadherin 3)
- CRACDL (CRACD like)
- ABRAXAS1 (abraxas 1, BRCA1 A complex subunit)
- DDOST (dolichyl-diphosphooligosaccharide--protein glycosyltransferase non-catalytic subunit)
- GPR146 (G protein-coupled receptor 146)
- TCP1 (t-complex 1)
- CYP4Z1 (cytochrome P450 family 4 subfamily Z member 1)
- TMEM102 (transmembrane protein 102)
- UAP1L1 (UDP-N-acetylglucosamine pyrophosphorylase 1 like 1)
- H4C13 (H4 clustered histone 13)
- CLEC11A (C-type lectin domain containing 11A)
- SYCP1 (synaptonemal complex protein 1)
- ASB18 (ankyrin repeat and SOCS box containing 18)
- BLTP2 (bridge-like lipid transfer protein family member 2)
- GOSR1 (golgi SNAP receptor complex member 1)
- SFXN5 (sideroflexin 5)
- EEF1AKMT2 (EEF1A lysine methyltransferase 2)
- SETD9 (SET domain containing 9)
- KAT2A (lysine acetyltransferase 2A)
- TMEM169 (transmembrane protein 169)
- GAREM2 (GRB2 associated regulator of MAPK1 subtype 2)
- EIF4A3 (eukaryotic translation initiation factor 4A3)
- ITGA1 (integrin subunit alpha 1)
- CACNA2D1 (calcium voltage-gated channel auxiliary subunit alpha2delta 1)
- CCT6B (chaperonin containing TCP1 subunit 6B)
- EIF5 (eukaryotic translation initiation factor 5)
- CHRM3 (cholinergic receptor muscarinic 3)
- NPM1 (nucleophosmin 1)
- PABPN1 (poly(A) binding protein nuclear 1)
- LRFN1 (leucine rich repeat and fibronectin type III domain containing 1)
- DEF6 (DEF6 guanine nucleotide exchange factor)
- PAN3 (poly(A) specific ribonuclease subunit PAN3)
- ZNF219 (zinc finger protein 219)
- ACSF2 (acyl-CoA synthetase family member 2)
- TAF6 (TATA-box binding protein associated factor 6)
- LSM3 (LSM3 homolog, U6 small nuclear RNA and mRNA degradation associated)
- ID4 (inhibitor of DNA binding 4)

Gene set: CFAP36
cilia and flagella associated protein 36 (NCBI Entrez Gene Database, 112942)
